Gene list: Transcriptome Analysis Neobractatin Treated GSE108706 1
Species: Homo sapiens
Database: Enrichr library RNAseq Automatic GEO Signatures Human
Study: GSE108706
Set type: genes differentially expressed between conditions of a GEO RNA-seq study

Up-regulated or higher (250):
IER2, PYROXD1, RC3H1, RP11-437B10.1, NFIL3, SERTAD1, HSPA4L, DNAJB1, DUSP1, RNF19A, RND3, MAFF, SYNE1, RBM7, PCID2, FOS, LETM2, XIRP1, BACH1, PIM1, CPEB4, HES1, TICAM1, ID2, RIT1,
NTN4, ZNF473, IPMK, ATOSA, RBM15, JOSD1, DLX2, BCL10, KCNJ18, RIMKLB, TRIML2, ZNF184, LIN54, CHORDC1, GNA13, HSPH1, LRIF1, ZCCHC8, SCHIP1, PDE4D, FST, GPATCH2, AHR, RNF217, DNAJB5,
NCOA7, PTGS2, FOXJ2, DEDD2, EFNA1, KLF4, ABL2, ELL2, HSPA6, PNRC1, RETREG1, CHIC2, TNFAIP3, RUNX1, CDKN1B, FBXO32, TSC22D2, TBX3, MSANTD3, JMY, STRN3, TGIF1, JMJD6, GPBP1, HKDC1,
C2orf42, NNMT, CPEB3, HSPA1B, PPP1R15A, FRS2, KLF10, KRT80, ARC, CREBRF, CLK1, GABARAPL1, TPRA1, CEACAM19, RAB9A, DNAJA4, HSPBAP1, NKRF, DUSP8, CDKN2AIP, ZNF367, RASAL2, PRMT9, FICD, CEBPD,
FOXL1, ANKRD13C, FOSL2, CITED4, ZNF394, PXDC1, BHLHE40, RNF223, CENATAC, MOK, RNF169, HOXC10, NR4A3, KLF6, BANP, EIF2AK3, SKIL, KLF3, DNAJB4, ANKRD1, KDM6A, ZNF217, ZC3HAV1, HMOX1, RSRC2,
RB1CC1, SNAI2, DAPK3, ERRFI1, ITPKC, PELO, CDKN1A, CLCF1, GAS2L3, UBC, BCL6, ZFAND3, ZBTB10, CGAS, KDM7A, ARL4A, AZIN1, DAGLB, ULK1, SLC35F6, TFAP2C, GADD45A, ZNF165, IRF2BP2, KREMEN2,
YOD1, KANSL1, DNAJB9, FOXO3, GKAP1, SPOCK2, PIGA, CCDC9, PNPLA8, JUN, IER5L, CITED2, FOSB, ALOXE3, SACK1G, HES4, ZFP36L1, ELL, THAP2, UBE2B, ZNF10, USP36, TRAF2, MARK1, GPANK1,
HSPA1A, PASD1, PPM1D, VPS11, ZBTB43, ZFP36, TRIM39, MEIS1, AVPI1, CASP9, LMAN2L, JMJD1C, HSPB8, GADD45B, USP53, RP9P, CYLD, PIM3, PRKD2, EMP1, GTF2IRD1, FLCN, GEM, DTL, JUNB,
MICB, SLC30A1, MAFK, NEDD4L, CSRNP1, ZSWIM4, CCNL1, ETS2, VGF, PTPRH, PELI2, HOXC11, UGCG, CEP95, HBP1, RGS2, VPS37B, BCAR3, NOCT, CTH, AREG, ATF3, ABTB2, EGR1, RIOK3,
ADM, AEN, SOCS3, MXD1, KLHL24, DNAJB2, PABIR3, MBNL2, RCAN1, HRH1, SLC25A25, SERPINE1, ZNF468, NR4A2, PLCXD2, AP5Z1, MASTL, OSER1, RNF6, PPP1R18, ZMYM5, FOXN2, KLHL15, BAG3, CREB5

Down-regulated or lower (250):
ABCA2, ABCA3, ABCD1, ABCD3, ABHD15, ACLY, ACSS1, ACTB, ACTG1, ACTR5, ADAM15, ADCY3, ADCY6, ADISSP, AGMAT, AKAP1, AKT2, ALDH18A1, ALDH1B1, AMER1, ANAPC4, ANGEL1, ANKRD52, ATP13A2, ATP5MC1,
ATP5MC3, ATXN10, AURKA, B4GAT1, BLTP2, BRI3BP, BTN3A1, BTN3A2, C3orf18, CABIN1, CACNG4, CAD, CALM3, CAMKK2, CBR1, CBX2, CCDC85C, CCNF, CDC25B, CELSR1, CELSR2, CHST12, CHST14, CMBL, COL4A1,
COL4A2, COL5A1, COLGALT1, CPOX, CUL7, DAB2IP, DAG1, DBI, DDR1, DGAT2, DGCR2, DHCR24, DHCR7, DHX37, DNAJC22, DOK4, ECE2, EFR3B, EI24, EIF4E2, ELFN2, ELMO2, ENDOD1, ENG, EPHB4,
ERBB2, ERG28, ESPL1, ESRP2, ESYT1, EXTL3, FAABTP, FAM20C, FAM78A, FBN2, FBXL16, FDFT1, FGFBP1, FGFR3, FGFR4, FHOD1, FOXRED2, FSCN1, FSTL1, FUT8, GALNT10, GAS2L1, GCN1, GEMIN4, GEMIN6,
GNA12, GNPTAB, GOLM1, GPC1, GPRIN1, GUCD1, HES2, HMGN3, HPDL, HS6ST1, HSPG2, HYAL1, HYAL2, IARS2, ICMT, IGSF3, IMPDH1, INHBB, INSIG1, IPO4, ISOC1, KCTD12, KIF20A, LASP1, LDHA,
LFNG, LIPA, LLGL1, LMNB2, LOXL2, LPCAT1, LRP1, LRP8, LRRC3, LRRC45, LRRN2, LSS, MANEAL, MCM3AP, MED24, MGAT1, MGAT5, MPP2, MRC2, MSMO1, NBEAL2, NDST1, NECTIN1, NEU3, NHERF1,
NOMO1, NOMO2, NOP9, NOTCH3, NPTX1, NSDHL, NUDT16, NUP210, OAS3, OAT, P3H1, P3H4, PAGR1, PAPSS1, PDP2, PFAS, PIK3R2, PIMREG, PIP4K2B, PLAT, PLCG1, PLXNA1, PMPCA, PNPLA6, POLG,
POLR3H, POMGNT1, POMGNT2, PPM1F, PSRC1, PTGFRN, PTK7, PTPRF, PTPRS, PUS7, QSOX1, QSOX2, RALGDS, RASSF2, RIMS4, RPS6KA4, RSU1, RTL8B, S100A4, SAC3D1, SAPCD2, SCARB1, SCRIB, SDC3, SEMA4F,
SEPTIN5, SKP2, SLC25A23, SLC38A12, SLC39A10, SLC43A2, SLC44A2, SLC46A1, SLX4, SMARCD1, SNN, SQLE, ST3GAL2, STARD7, STARD8, STIMATE, SUFU, SUOX, TAP1, TBC1D16, TBC1D9B, TCTN3, TFDP1, THOC3, THRA,
TM7SF3, TMEM132A, TMEM14A, TMEM177, TMEM201, TOGARAM2, TPCN1, TRAPPC1, TRIM14, TTF2, TTYH3, TYSND1, UBE2G2, UNC119, UNC5B, UXS1, VANGL1, WDR6, WDR77, XAGE2, XXYLT1, ZCCHC24, ZMYM3, ZNF488, ZNF512B
